Organism: Homo sapiens
Source: Enrichr library LINCS L1000 Chem Pert
Set type: genes differentially expressed after treatment with a drug or compound
Resource: https://clue.io/

Up-regulated or higher (58):
ACTR2 ADGRF5 ADH1B ADIRF AOC1 AOC3 ATP2B4 BCHE CEACAM6 CILP CLCA1 CLIC5 COL3A1 COL4A5 COL6A3 CYBB DNAJC12 EIF5A FABP1 FHL1 FLRT2 FNBP1 FOXF1 GALNT12 HGF
HLA-DQA1 IGFBP2 KRT20 LTBP3 MAOA MEF2C MXRA5 NMU PAPSS2 PDGFRA POSTN PRKACB PTGS1 RARRES2 REG1A RGS13 RGS5 SEC23A SEMA3A SEMA3C SERPINE2 SFN SLC1A1 SLC39A8 SPINT2
SRPX STEAP1 SULT1C2 TFPI2 TMEM47 TSPAN12 TUSC3 UGT2B17

Down-regulated or lower (117):
ADM, ARL4C, ATF3, AURKA, AZGP1, BAG5, BAMBI, BCL10, BTG1, CCNE2, CCNF, CCNL1, CDKN1B, CEBPB, CELF2, CHIC2, CXCL8, DDIT3, DDIT4, DEPP1, DHRS2, DKK1, DNAJB1, DUSP1, DUSP10,
DUSP5, DUSP6, EDN1, EED, EFNA1, EIF4A1, EIF5, ELF1, EMP1, FASTKD5, FOSL1, GABRP, GADD45A, GADD45B, GDF15, H2AX, HERPUD1, HEY1, HILPDA, HMOX1, ID2, IER3, IER5, IFRD1, INHBB,
INSIG1, IRF1, JMJD6, JUN, JUND, KDM3A, KLF10, KLF4, KLF6, KRT15, KRT23, KRT6B, KRT7, LDLR, MAFB, MAFF, MAPK6, MAT2A, MCL1, MED17, MTF2, MTSS1, MYC, NFIL3, NFKBIA,
NGDN, NKX3-1, NRN1, NTRK2, NUP62, NXT1, PDGFA, PHLDA1, POLR1C, PPP1R15A, PUF60, RAE1, RBM15, RGCC, RHOB, SDC4, SERPINB2, SERTAD2, SIK1, SLC20A1, SLC30A1, SLC38A2, SLC5A3, SMAD3, SOX4,
SOX9, SPHK1, SPRY2, TFAP2C, TGIF1, TIPARP, TNFAIP3, TRD, TRDV3, TUFT1, VEGFA, VEZF1, WEE1, XBP1, YTHDF1, ZFP36L2, ZNF12

Gene set: LJP006 HS578T 3H-CGP-60474-0.37
